Organism: Homo sapiens
Source: Enrichr library LINCS L1000 Chem Pert
Set type: genes differentially expressed after treatment with a drug or compound
Resource: https://clue.io/

Up-regulated or higher (134):
- ABCA5 (ATP binding cassette subfamily A member 5)
- ADAMTS7 (ADAM metallopeptidase with thrombospondin type 1 motif 7)
- ADAMTS8 (ADAM metallopeptidase with thrombospondin type 1 motif 8)
- ADCY9 (adenylate cyclase 9)
- ALDH3A2 (aldehyde dehydrogenase 3 family member A2)
- ANGPTL2 (angiopoietin like 2)
- APOO (apolipoprotein O)
- AQP1 (aquaporin 1 (Colton blood group))
- ARHGAP33 (Rho GTPase activating protein 33)
- ARHGAP35 (Rho GTPase activating protein 35)
- ARHGDIA (Rho GDP dissociation inhibitor alpha)
- ARL4D (ARF like GTPase 4D)
- ARPC2 (actin related protein 2/3 complex subunit 2)
- ASIC2 (acid sensing ion channel subunit 2)
- ATG9A (autophagy related 9A)
- ATP2A3 (ATPase sarcoplasmic/endoplasmic reticulum Ca2+ transporting 3)
- ATP5F1D (ATP synthase F1 subunit delta)
- ATP5MJ (ATP synthase membrane subunit j)
- ATP6V0A2 (ATPase H+ transporting V0 subunit a2)
- BBX (BBX high mobility group box domain containing)
- BRD3OS (BRD3 opposite strand)
- BTN2A2 (butyrophilin subfamily 2 member A2)
- C6orf62 (chromosome 6 open reading frame 62)
- CACNA1D (calcium voltage-gated channel subunit alpha1 D)
- CACNA1I (calcium voltage-gated channel subunit alpha1 I)
- CALY (calcyon neuron specific vesicular protein)
- CD4 (CD4 molecule)
- CD44 (CD44 molecule (IN blood group))
- CD8B (CD8 subunit beta)
- CDC14B (cell division cycle 14B)
- CDK4 (cyclin dependent kinase 4)
- CEP104 (centrosomal protein 104)
- CHMP6 (charged multivesicular body protein 6)
- CHODL (chondrolectin)
- CISD1 (CDGSH iron sulfur domain 1)
- CLCNKB (chloride voltage-gated channel Kb)
- CLTB (clathrin light chain B)
- CRKL (CRK like proto-oncogene, adaptor protein)
- CS (citrate synthase)
- CSNK2A1 (casein kinase 2 alpha 1)
- CYP2R1 (cytochrome P450 family 2 subfamily R member 1)
- DAP (death associated protein)
- DBI (diazepam binding inhibitor, acyl-CoA binding protein)
- DDX28 (DEAD-box helicase 28)
- DGCR11 (DiGeorge syndrome critical region gene 11)
- DICER1 (dicer 1, ribonuclease III)
- DIPK2B (divergent protein kinase domain 2B)
- DNAAF2 (dynein axonemal assembly factor 2)
- DNAJC24 (DnaJ heat shock protein family (Hsp40) member C24)
- DRAM1 (DNA damage regulated autophagy modulator 1)
- DTL (denticleless E3 ubiquitin protein ligase adapter)
- DTNA (dystrobrevin alpha)
- DYNC1LI1 (dynein cytoplasmic 1 light intermediate chain 1)
- DYSF (dysferlin)
- ELAVL1 (ELAV like RNA binding protein 1)
- ELF5 (E74 like ETS transcription factor 5)
- EN1 (engrailed homeobox 1)
- ENPP1 (ectonucleotide pyrophosphatase/phosphodiesterase 1)
- ERAP1 (endoplasmic reticulum aminopeptidase 1)
- ERBB3 (erb-b2 receptor tyrosine kinase 3)
- ERG28 (ergosterol biosynthesis 28 homolog)
- ETF1 (eukaryotic translation termination factor 1)
- FBXO24 (F-box protein 24)
- FKBP1A (FKBP prolyl isomerase 1A)
- FN1 (fibronectin 1)
- FOXJ2 (forkhead box J2)
- FZR1 (fizzy and cell division cycle 20 related 1)
- GAPDH (glyceraldehyde-3-phosphate dehydrogenase)
- GMDS (GDP-mannose 4,6-dehydratase)
- GOLGA1 (golgin A1)
- GOLGA2 (golgin A2)
- GPR22 (G protein-coupled receptor 22)
- HAVCR1 (hepatitis A virus cellular receptor 1)
- HCG4B (HLA complex group 4B)
- HEMK1 (HemK methyltransferase 1, mitochondrial release factors N(5)-glutamine)
- HOMER2 (homer scaffold protein 2)
- HSP90B1 (heat shock protein 90 beta family member 1)
- HSPG2 (heparan sulfate proteoglycan 2)
- HTATSF1 (HIV-1 Tat specific factor 1)
- HUNK (hormonally up-regulated Neu-associated kinase)
- IFT81 (intraflagellar transport 81)
- IGHM (immunoglobulin heavy constant mu)
- IGKC (immunoglobulin kappa constant)
- IPO13 (importin 13)
- IPO7 (importin 7)
- IREB2 (iron responsive element binding protein 2)
- ITCH (itchy E3 ubiquitin protein ligase)
- ITGA2B (integrin subunit alpha 2b)
- ITGB5 (integrin subunit beta 5)
- ITGB6 (integrin subunit beta 6)
- KCNMA1 (potassium calcium-activated channel subfamily M alpha 1)
- KCNS3 (potassium voltage-gated channel modifier subfamily S member 3)
- KERA (keratocan)
- KIF18B (kinesin family member 18B)
- KLHL26 (kelch like family member 26)
- KLRC3 (killer cell lectin like receptor C3)
- LARP7 (La ribonucleoprotein 7, transcriptional regulator)
- LDLRAP1 (low density lipoprotein receptor adaptor protein 1)
- LHCGR (luteinizing hormone/choriogonadotropin receptor)
- LOXL3 (lysyl oxidase like 3)
- LY75 (lymphocyte antigen 75)
- MACF1 (microtubule actin crosslinking factor 1)
- MAP3K7 (mitogen-activated protein kinase kinase kinase 7)
- NFE2L2 (NFE2 like bZIP transcription factor 2)
- NOS3 (nitric oxide synthase 3)
- NPM1 (nucleophosmin 1)
- NPR2 (natriuretic peptide receptor 2)
- NRL (neural retina leucine zipper)
- NUDT21 (nudix hydrolase 21)
- OAT (ornithine aminotransferase)
- OR10H2 (olfactory receptor family 10 subfamily H member 2)
- PKLR (pyruvate kinase L/R)
- PNMA2 (PNMA family member 2)
- PPIL2 (peptidylprolyl isomerase like 2)
- PTK2B (protein tyrosine kinase 2 beta)
- PWP1 (PWP1 homolog, endonuclein)
- RAD50 (RAD50 double strand break repair protein)
- REEP4 (receptor accessory protein 4)
- SERPINA6 (serpin family A member 6)
- SLC35A1 (solute carrier family 35 member A1)
- SOX11 (SRY-box transcription factor 11)
- SUV39H1 (SUV39H1 histone lysine methyltransferase)
- TAF1A (TATA-box binding protein associated factor, RNA polymerase I subunit A)
- TAOK2 (TAO kinase 2)
- TBC1D1 (TBC1 domain family member 1)
- TCP10L3 (t-complex 10 like 3 (pseudogene))
- TM2D3 (TM2 domain containing 3)
- TMEM97 (transmembrane protein 97)
- TNFRSF25 (TNF receptor superfamily member 25)
- UBE2C (ubiquitin conjugating enzyme E2 C)
- WNT7A (Wnt family member 7A)
- WSB2 (WD repeat and SOCS box containing 2)
- XPO7 (exportin 7)
- ZNF329 (zinc finger protein 329)

Down-regulated or lower (95):
- CHD7 (chromodomain helicase DNA binding protein 7)
- AKAP10 (A-kinase anchoring protein 10)
- FXR1 (FMR1 autosomal homolog 1)
- ALMS1 (ALMS1 centrosome and basal body associated protein)
- ACO2 (aconitase 2)
- LINC00574 (long independently transcribed non-coding RNA 574)
- NOSIP (nitric oxide synthase interacting protein)
- MVB12B (multivesicular body subunit 12B)
- NUP133 (nucleoporin 133)
- SNHG20 (small nucleolar RNA host gene 20)
- HSD17B11 (hydroxysteroid 17-beta dehydrogenase 11)
- IL6 (interleukin 6)
- CTSS (cathepsin S)
- CLEC2B (C-type lectin domain family 2 member B)
- CRYZ (crystallin zeta)
- TSC22D3 (TSC22 domain family member 3)
- VIPAS39 (VPS33B interacting protein, apical-basolateral polarity regulator, spe-39 homolog)
- MUC1 (mucin 1, cell surface associated)
- RETREG2 (reticulophagy regulator family member 2)
- ANK2 (ankyrin 2)
- PYCR3 (pyrroline-5-carboxylate reductase 3)
- ADAMTS2 (ADAM metallopeptidase with thrombospondin type 1 motif 2)
- COCH (cochlin)
- FN1 (fibronectin 1)
- CD44 (CD44 molecule (IN blood group))
- IFT122 (intraflagellar transport 122)
- PLEKHM1 (pleckstrin homology and RUN domain containing M1)
- HMOX2 (heme oxygenase 2)
- EVA1B (eva-1 homolog B)
- FAM120A (family with sequence similarity 120 member A)
- HNRNPD (heterogeneous nuclear ribonucleoprotein D)
- RRP8 (ribosomal RNA processing 8)
- MBD3 (methyl-CpG binding domain protein 3)
- TLE1 (TLE family member 1, transcriptional corepressor)
- CTR9 (CTR9 component of Paf1/RNA polymerase II complex)
- FBXL6 (F-box and leucine rich repeat protein 6)
- ACTN4 (actinin alpha 4)
- HLA-DQB2 (major histocompatibility complex, class II, DQ beta 2)
- CREB1 (cAMP responsive element binding protein 1)
- FMO6P (flavin containing dimethylaniline monoxygenase 6, pseudogene)
- ELK1 (ETS transcription factor ELK1)
- ADO (2-aminoethanethiol dioxygenase)
- CWC25 (CWC25 spliceosome associated protein)
- KIT (KIT proto-oncogene, receptor tyrosine kinase)
- CPSF1 (cleavage and polyadenylation specific factor 1)
- KDSR (3-ketodihydrosphingosine reductase)
- DAPK1 (death associated protein kinase 1)
- ASGR2 (asialoglycoprotein receptor 2)
- DNAH2 (dynein axonemal heavy chain 2)
- SUGCT (succinyl-CoA:glutarate-CoA transferase)
- CLXN (calaxin)
- AASDHPPT (aminoadipate-semialdehyde dehydrogenase-phosphopantetheinyl transferase)
- EYA2 (EYA transcriptional coactivator and phosphatase 2)
- AKAP1 (A-kinase anchoring protein 1)
- CSNK2A1 (casein kinase 2 alpha 1)
- PIN1 (peptidylprolyl cis/trans isomerase, NIMA-interacting 1)
- EMP1 (epithelial membrane protein 1)
- ALDH9A1 (aldehyde dehydrogenase 9 family member A1)
- FIS1 (fission, mitochondrial 1)
- CEACAM6 (CEA cell adhesion molecule 6)
- BID (BH3 interacting domain death agonist)
- CEBPA (CCAAT enhancer binding protein alpha)
- APOC4 (apolipoprotein C4)
- BRCA2 (BRCA2 DNA repair associated)
- ADM (adrenomedullin)
- ARNT2 (aryl hydrocarbon receptor nuclear translocator 2)
- CORO1A (coronin 1A)
- GPC1 (glypican 1)
- PMM2 (phosphomannomutase 2)
- COPB2 (coat protein complex I subunit beta 2)
- SHB (SH2 domain containing adaptor protein B)
- CHRNG (cholinergic receptor nicotinic gamma subunit)
- CEACAM5 (CEA cell adhesion molecule 5)
- BDH1 (3-hydroxybutyrate dehydrogenase 1)
- CLEC1B (C-type lectin domain family 1 member B)
- H2BC8 (H2B clustered histone 8)
- FH (fumarate hydratase)
- BICRAL (BICRA like chromatin remodeling complex associated protein)
- BCLAF1 (BCL2 associated transcription factor 1)
- ALDH7A1 (aldehyde dehydrogenase 7 family member A1)
- ERBB2 (erb-b2 receptor tyrosine kinase 2)
- CYLD (CYLD lysine 63 deubiquitinase)
- CSPG4 (chondroitin sulfate proteoglycan 4)
- DYNC2LI1 (dynein cytoplasmic 2 light intermediate chain 1)
- NUP62 (nucleoporin 62)
- DENR (density regulated re-initiation and release factor)
- PLK1 (polo like kinase 1)
- CXCR5 (C-X-C motif chemokine receptor 5)
- SRC (SRC proto-oncogene, non-receptor tyrosine kinase)
- CD3E (CD3 epsilon subunit of T-cell receptor complex)
- ANGEL2 (angel homolog 2)
- PLS1 (plastin 1)
- CPNE6 (copine 6)
- TCERG1 (transcription elongation regulator 1)
- STXBP2 (syntaxin binding protein 2)

Gene set: CPC018 SKB 24H-strophanthidin-10.0
